Gene set: brinzolamide-6670
Species: Homo sapiens
Database: Harmonizome dataset CMAP Signatures of Differentially Expressed Genes for Small Molecules
Set type: small molecule perturbation
Association: gene-small molecule associations by differential expression of gene following small molecule perturbation
Measurement: gene expression by microarray

Increased expression (99):
ADAMTS12 ARHGDIA AURKC BAIAP2 BCL11B BICDL1 BMPR1B C3AR1 CACNG4 CACYBP CASP2 CD68 CEBPA CERS4 CITED1 CLEC11A CRYBG2 CSF1 DEFA4 DHRS12 DHRS9 DLX2 DNAJB12 EED EGFL7
FERMT2 FGF22 GBP2 GDPD3 GNRH1 GPLD1 GPR85 GSN-AS1 GYPC GZMK HROB HSD17B1 HTR6 ID4 IDS INPP5J IRF4 ITGB3 KANSL1L KCND3 KCNK13 KMT2A KRIT1 KRT17 LARP7
LILRB3 LIMK2 LOC100294391 LRRK1 MAPK11 MC1R MCF2L MDM2 NOTCH2 NTM OAZ3 OBSCN OGFR OVOL2 OXCT2 PATZ1 PDGFRA PGAP3 PHF20L1 PLA2R1 PLEKHG3 PPP1R14D PRAMEF11 PSG1 PTPRJ
RASA3 RETN RPL35A SDHB SNCA SNX13 STXBP5L SYDE1 TAPBPL TBX5 TEX14 TMPRSS6 TNFAIP2 TNFRSF25 TNPO2 TRIM15 TRIM29 TRMT44 WDR59 XIAP ZKSCAN5 ZNF287 ZNF334 ZNF573

Decreased expression (98):
- SLC9A2 (solute carrier family 9 member A2)
- CYP2B7P (cytochrome P450 family 2 subfamily B member 7, pseudogene)
- BCL2L2 (BCL2 like 2)
- TMSB15A (thymosin beta 15A)
- KLK7 (kallikrein related peptidase 7)
- CCDC198 (coiled-coil domain containing 198)
- CNIH3 (cornichon family AMPA receptor auxiliary protein 3)
- LY6G6C (lymphocyte antigen 6 family member G6C)
- ALPK1 (alpha kinase 1)
- KRT20 (keratin 20)
- CLSPN (claspin)
- HOMER2 (homer scaffold protein 2)
- PLPPR1 (phospholipid phosphatase related 1)
- ISYNA1 (inositol-3-phosphate synthase 1)
- METTL25B (methyltransferase like 25B)
- SYTL2 (synaptotagmin like 2)
- NID2 (nidogen 2)
- SPSB1 (splA/ryanodine receptor domain and SOCS box containing 1)
- TLR2 (toll like receptor 2)
- SLC5A5 (solute carrier family 5 member 5)
- SNORA21 (small nucleolar RNA, H/ACA box 21)
- PLD2 (phospholipase D2)
- CYP7B1 (cytochrome P450 family 7 subfamily B member 1)
- PPT2 (palmitoyl-protein thioesterase 2)
- PDE6C (phosphodiesterase 6C)
- SLC44A1 (solute carrier family 44 member 1)
- TMEM183A (transmembrane protein 183A)
- ASH1L (ASH1 like histone lysine methyltransferase)
- HOXA7 (homeobox A7)
- ERCC2 (ERCC excision repair 2, TFIIH core complex helicase subunit)
- ZNF671 (zinc finger protein 671)
- PLEKHG6 (pleckstrin homology and RhoGEF domain containing G6)
- C3 (complement C3)
- NAG18
- MEIS1 (Meis homeobox 1)
- XYLT2 (xylosyltransferase 2)
- RAB40A (RAB40A, member RAS oncogene family)
- ITGB7 (integrin subunit beta 7)
- TUBA3C (tubulin alpha 3c)
- HEMK2 (HemK methyltransferase 2, ETF1 glutamine and histone H4 lysine)
- HOXC13 (homeobox C13)
- LAX1 (lymphocyte transmembrane adaptor 1)
- LOC202181
- NUDT3 (nudix hydrolase 3)
- SPINK5 (serine peptidase inhibitor Kazal type 5)
- SLITRK5 (SLIT and NTRK like family member 5)
- TTLL1 (TTL family tubulin polyglutamylase complex subunit L1)
- SLC68A1 (solute carrier family 68 member 1)
- RAI2 (retinoic acid induced 2)
- ZNF702P (zinc finger protein 702, pseudogene)
- KIAA0319L (KIAA0319 like)
- MED15 (mediator complex subunit 15)
- OR2F1 (olfactory receptor family 2 subfamily F member 1)
- REM1 (RRAD and GEM like GTPase 1)
- TRMT9B (tRNA methyltransferase 9B (putative))
- MGAT4A (alpha-1,3-mannosyl-glycoprotein 4-beta-N-acetylglucosaminyltransferase A)
- CIDEC (cell death inducing DFFA like effector c)
- NKX3-2 (NK3 homeobox 2)
- IFT140 (intraflagellar transport 140)
- BBC3 (BCL2 binding component 3)
- ROM1 (retinal outer segment membrane protein 1)
- SCN8A (sodium voltage-gated channel alpha subunit 8)
- CNGB3 (cyclic nucleotide gated channel subunit beta 3)
- SIX3 (SIX homeobox 3)
- ATAT1 (alpha tubulin acetyltransferase 1)
- RNF2 (ring finger protein 2)
- PER3 (period circadian regulator 3)
- CST1 (cystatin SN)
- CTSK (cathepsin K)
- SLC16A10 (solute carrier family 16 member 10)
- VASH1 (vasohibin 1)
- TNFSF12 (TNF superfamily member 12)
- DENND5B (DENN domain containing 5B)
- MANBA (mannosidase beta)
- IL36RN (interleukin 36 receptor antagonist)
- ZNF747 (zinc finger protein 747)
- SH3TC1 (SH3 domain and tetratricopeptide repeats 1)
- ZNF391 (zinc finger protein 391)
- MAPK8IP1 (mitogen-activated protein kinase 8 interacting protein 1)
- TIGD6 (tigger transposable element derived 6)
- CSF1R (colony stimulating factor 1 receptor)
- ABCC6 (ATP binding cassette subfamily C member 6)
- IFT54 (intraflagellar transport 54)
- B4GALNT1 (beta-1,4-N-acetyl-galactosaminyltransferase 1)
- ZNF197 (zinc finger protein 197)
- H2AC15 (H2A clustered histone 15)
- MXRA8 (matrix remodeling associated 8)
- NEK11 (NIMA related kinase 11)
- ZCWPW1 (zinc finger CW-type and PWWP domain containing 1)
- MTSS2 (MTSS I-BAR domain containing 2)
- ELOA2 (elongin A2)
- ERN2 (endoplasmic reticulum to nucleus signaling 2)
- PRSS53 (serine protease 53)
- MEGF8 (multiple EGF like domains 8)
- USP27X (ubiquitin specific peptidase 27 X-linked)
- CD101 (CD101 molecule)
- USP20 (ubiquitin specific peptidase 20)
- SULT2B1 (sulfotransferase family 2B member 1)
